Organism: Mus musculus
Source: Enrichr library HDSigDB Mouse 2021
Set type: gene signatures collected for Huntington's disease research
Resource: https://www.hdinhd.org/

Genes (688):
Aff2, Emd, Foxe1, Lhx1, Col2a1, Pcdhga3, Axin1, Rab6a, Myo1g, Tspan14, Arhgap23, Dmd, Carmil2, Tmem229a, Sdhd, Barhl1, Mbp, Dlg3, Drd5, Fundc2, Abca3, Mpl, Tnk1, Ocrl, Stag2,
Lig4, Ajap1, Tbx15, Fndc1, Pgk1, Rbm3, Pcdha1, Tbx4, Nrk, Fhl2, Foxe3, Radx, Mpped1, Hoxb4, Gnl3l, Hoxa3, Dchs2, Irx4, Cited1, Mbnl3, Dbx1, Rhpn2, Gprasp1, C1galt1c1, Hspb2,
Hoxd1, Igbp1, Tmem200c, Rpp25, Ppt2, Casz1, Nrip3, Hspd1, Trim59, Cask, Magix, Shroom4, Med12, Tacstd2, Ikbkg, Mid1ip1, Gpr37, Zmym3, Wdr13, Magee1, Pola1, Gpr50, Btg4, Tceal7, Ciart,
Chrdl1, Pomgnt2, Tbx18, Mrtfb, Irak3, Nkx2-5, Efcab3, Pphln1, Trpc5, Usp42, Tfap2b, Taf1, Ngf, Thoc2l, Mmgt1, Gata4, Klf4, Rgn, Pcdh7, Rtl8a, Kcnc4, Poldip3, Paqr9, Taf9b, Gli3,
H3c2, Piga, Myadml2, Ikzf3, Agap2, Cetn2, Fbxo41, Gcnt2, Pld3, Hand2, Nkx2-4, Sptbn4, Fgf13, Spock3, Nup88, Nap1l2, Foxa3, Fam3a, Scube1, Bri3bp, Bnc1, Fbxl14, Hnrnph2, Ces4a, Cd6,
Hnf1b, Snx21, Smim10l2a, Nkapl, Hk2, Phka2, Slc15a1, Mir34b, Fhl1, Hotair, Pax1, Tbx3, Foxi3, Pabpc5, Pcdha2, Kcnc3, Fibin, Slc12a5, Amer1, Nrn1, Pou3f1, Usp27x, Zcrb1, Neurl3, Cacna1f,
Gprasp2, Derl3, Nrtn, Onecut1, Tmem164, Rpain, H4c6, Agpat3, Timm8b, Niban1, Htatsf1, Irx2, Htr2c, Rnf32, Atp4a, Rps6ka3, Arhgap8, Zyg11a, Emx2, Tnfsf11, Maff, Arpc1b, Pax3, Runx3, Aifm1,
Spag6l, Lancl3, Lmx1a, Slc5a7, Klhl13, Ptprs, Nrbp2, Prdx4, Wnk4, Hoxa6, Ak1, Amot, Pgghg, Snta1, Antkmt, Hlcs, Gdf7, Tspan7, Bcor, Ubl4a, Ebf2, Il4i1, B3gnt9, Marcks, Cacng8,
Magee2, Tas1r1, Tssk6, Maged1, Nkx3-2, Asah1, Clec14a, Ammecr1, Riox1, Taf4, Raver1, Nrbf2, Tlx2, Rin3, Dusp1, Sympk, Basp1, Tbc1d25, Vwa5b1, Thbd, Trim58, H3c6, Zc4h2, Hdac8, Pdk3,
Serhl, Sim1, Arhgap45, Dsc3, Prrg1, Mir1247, Lmnb2, Cdkl5, Meox2, Lpar5, Fancb, Sh3kbp1, Sstr4, Mtmr1, Zc3h12d, Nudt10, F8, Kdm6a, Pax9, Zfr2, Dio3, Mgat3, Hoxa4, Rtl4, Slc25a5,
Elovl2, Coch, Hspe1-rs1, Dcaf12l1, Gla, Cyth1, Tbcd, Ppp2cb, Nkx6-2, Pcdh19, Hoxc4, Tfe3, Acot10, Bhmt1b, Neurog1, Cdkl2, Cox6b2, Foxf1, Smad2, Nr5a2, Nt5dc3, Cpeb1, Elmod1, Syp, Lpin1,
Kif21b, Slc15a3, Def6, Shox2, Msl3, Scnm1, Xk, Sec31b, Crabp1, Elavl3, Nsd1, Map3k11, Cnrip1, Lhx9, C1ql4, Atg16l2, H2bc18, Nkx2-6, Grin1, Cmc4, Rpl36al, Vsx1, Pcdha3, Lysmd1, Pdzd8,
Map7d2, Bmp8a, Rnpc3, Foxf2, Ralgds, Pebp4, Hcfc1, Calb1, Hoxd11, Eif1ax, Rnf112, Ccdc102a, Arfgap3, Mal2, Prkcz, Dnali1, Pou4f1, Gemin7, Fgf5, Il13ra1, Mospd2, Zbtb46, Tbx5, Pitx2, Pin4,
Pcdh17, Kcnn3, Slc16a2, Mixl1, Cxcl12, Zic4, Lhx8, Cpne7, Avpr1a, Nr5a1, Haus7, Zbtb48, Pcdhga5, Foxd2, Elk1, Epha6, Fzd5, Lage3, Gpkow, Ube2a, Pou3f3, Atp6ap2, Nfix, Fbxo21, Thbs1,
Vbp1, Skap1, Rpa2, Hoxb3, Rasgrf2, Pcdhgb2, Slc9a6, Pitx1, Atp2a3, Ttbk1, Mir193a, Jph4, Sstr1, Hoxa2, Cox7b, Rgs14, Prrt1, Nexmif, Plcxd3, Nhlh2, Tspyl5, Tceal1, Ckb, Amn, Prps1,
Pcdhga4, Elf4, Glud1, Kl, Spef1, Cmpk1, Zmym2, Dcaf12l2, Gfi1, Aire, Kctd11, Ina, Dpysl5, Mtcp1, Cd99l2, Rtl5, Nlgn3, Ids, Tlx1, Krt77, Pcdhga1, Nsdhl, Elavl4, Ap1s2, Cilp2,
Rlim, Speg, Fgd1, Mpdu1, Heatr4, Lep, Mga, Pard6g, Il1rapl2, Antxr2, Tnfaip2, Arhgap6, Pdlim2, Pbx4, Phf8, Klhl15, Gykl1, Myo1f, Alpk3, Tal1, Pde4c, Snai1, Slco4c1, Slc6a8, Nbeal2,
Adra1a, Ephx3, Agbl4, Hoxd10, Diaph2, Alg13, Tspan6, Mex3d, Otud5, Macrod2, Gab3, Praf2, Abhd12b, Tnxb, Rhob, Dleu7, Nhsl2, Sqle, Espn, Dock11, Klhl34, Fam24b, Wdr44, Lamp2, Ppp1r13l,
Kcnj9, Fabp5, Per3, Gabrd, She, Ebf1, Pank4, Armcx3, Fam199x, Wnt16, Pcdh8, Mir34c, Esx1, Flna, Efnb1, Cep104, Grik2, Wnt8b, Ntrk1, Fam219a, Golga7b, Cit, Zbtb33, Tbc1d8b, Lingo3,
Usp9y, Tab3, Lrba, Smarca1, Rpgr, Trh, H4c14, Armcx2, Duox1, Tfap2a, Gabrq, Hhip, Esrp2, Sorbs2, Enox2, Rap2c, Dhx40, Apbb2, Msx2, Hormad2, Pfn3, Pak3, Ebf3, Alpk1, Trim67,
Aars2, Mta2, Tspan10, Xkrx, Taf7l2, Msn, Rab4b, Actrt3, Mecp2, Spdya, Rps6ka6, Scgn, Mgmt, Sardh, Dennd10, Ldoc1, Acsf2, Brcc3, Hoxb9, Sp8, Shc4, Tmsb4x, Ercc6l, Ddr1, Hoxc9,
Araf, Dbp, Nr2f2, Plpp2, Msc, Grm5, Acap1, Atg4a-ps, Sytl1, Emx2os, Xiap, Cacna1g, Fam171a1, Ryr1, Ank2, Tlx3, Zxdb, Dpys, Cmya5, Cldn15, Eml3, Bex1, Ttc22, Ccdc22, Zik1,
Rec8, Fxyd7, Nelfcd, Sned1, Grin2c, Map4k1, Rbbp7, Dffb, Tbx2, Zscan18, Reps2, Six3, Arx, Lefty2, Ndufa1, Kcnk9, Stmn4, Tpm1, Penk, Btbd19, Mlph, Ptger4, Pcdhga2, Pik3r5, Plcb2,
Foxd3, Uty, Plec, Cfap73, Hoxc6, Tcf21, Usp9x, Syt1, Duox2, Phax, Cpeb4, Ankrd34b, Nav1, Tbr1, Irx1, Ribc2, Rbbp4, Slc6a1, Hoxc5, Mybl2, Lhx6, Itpripl2, Snx12, Lefty1, Tceal5,
Chst7, Cog2, Tceal3, Rps6kl1, Rpl10-ps3, Klf2, Itgb4, Cdh22, Arhgef17, Osr2, Apbb1ip, Mcf2l, Nefm, Apoo, Tsc22d3, Grik5, Ankrd11, Sumo3, Six6, Yipf6, Insrr, Cfap44, Eif2ak4, Lrrc10b, Adgrl4,
Kif5c, Pcdhgb1, Slc44a2, Dll1, Ece2, Psmd10, Tmem255a, Tjp1, Fzd8, Echdc3, Nrip2, Kcnc1, Amer3, Chic1, Armcx5, Sowahd, Shisa6, Cryab, Kcnq2, Hoxb1, Wnt5a, Cabcoco1, Fam114a1, Irs2, Fam120c,
Ecel1, Hdac6, Dixdc1, Klf14, Prdm13, Chp2, Chad, Smc1b, Pcdhga6, Csgalnact1, Eola1, Fxyd1, Ier3, Gata3, Uxt, Rpl36a, Timm13, Clcn4, Prdm8, Pir, Npm2, Prdm2, Aff3, Dkc1, Prdm14,
Mtmr11, Mta3, Mos, Hoxb6, Mir574, Hoxa5, Pgrmc1, Dnai1, Shroom2, Tmem45b, Map10, Loxl2, H3c13

Gene set: Locuses With Increased DNA Methylation In Limbic Lobe Region Of AD Vs Control GSE72778
Study: GSE72778
